# BD-60-DR81_10uM

Organism: Homo sapiens
Source: Harmonizome dataset NIBR DRUG-seq U2OS MoA Box Gene Expression Profiles
Set type: drug perturbation
Association: gene-drug perturbation associations by differential expression of gene following drug perturbation
Measurement: gene expression by RNA-seq

Dose=10uM, KDM5A inhibitor targeting KDM5A (Novartis)

Increased expression (22):
TGM2, NDUFB10, FKBP1A, CCT7, C12orf57, IL33R, EIF5AL1, PPDPF, ATOX1, HAP1, RPL37A, NLRP4, RPLP2, HMGA1, CCDC85B, KRT17, VGF, APRT, TIMP1, IMPDH2, AP2S1, LY6K

Decreased expression (90):
FBXO22, SMUG1, ANXA10, TPT1, ATP1B1, SUMO2, OSBPL10, MRFAP1, RXYLT1, PEBP1, MACF1, SIN3B, MIMS1, IST1, NCKAP1, NDRG3, EIF1AD, CMC1, SS18L1, PPP2R5C, TMEM115, TPM1, WDR59, SNTA1, ACTR2,
ANKRD39, SRSF9, ITGA5, CENPN, FOSL2, TMEM41A, MMP2, ORC6, URI1, DDX42, TYMS, LTBP3, EXOSC1, GATAD1, MRPS35, USP21, TRUB2, BRD7, SMURF2, WDHD1, ERH, UMAD1, TRIP12, CEP76, UAP1,
SCPEP1, EIF1, SERINC3, TBK1, SIPA1L1, NEK7, PRPF38A, NIPSNAP2, THAP12, DR1, GLS2, PPM1D, ACKR3, PRKAR1A, CMC4, ZNF251, SMIM20, RNF141, BCLAF1, MRPL48, RBMX, DDB2, WTAP, VAPB, CDKN2C,
CYB5A, NFKB1, ACLY, CAPZA1, TP53RK, DPP8, CKAP2, RPL26L1, RPS6, RDH14, DNPEP, KAT8, MIGA2, HMGN1, URB2
